Gene set: trichostatin A-4483
Species: Homo sapiens
Database: Harmonizome dataset CMAP Signatures of Differentially Expressed Genes for Small Molecules
Set type: small molecule perturbation
Association: gene-small molecule associations by differential expression of gene following small molecule perturbation
Measurement: gene expression by microarray

Increased expression (100):
ABAT ABCB9 ABCG1 ANGPTL4 AQP3 ARG2 ARHGAP26 ASMTL BAIAP2 BAMBI BIRC3 BMP4 BMP6 BTF3P11 C2CD2L CCN1 CCN2 CCNA1 CDC42EP3 CDKN1A CFAP69 CLTCL1 CORO1A CPM CREB3L1
CRISPLD2 CTH DENND3 DIAPH2-AS1 DIS3 DLX2 DUSP1 DUSP10 EGR2 ELOVL4 EPHB3 FABP4 FGFR2 FLJ11292 FLJ21369 GPC3 H1-10 IGHA1 IGSF3 IL1RAP INSIG1 ITGA7 KCNJ2 KIAA0930 KIF5C
LIFR LMCD1 MAP2 MAP2K3 MAPRE3 MERTK MYBL1 NAG18 NEAT1 NEU1 NHERF1 NR4A2 NRXN3 OASL PDE4DIP PDLIM5 PELI2 PLK2 PRKAR2B PTK2B PTPRH RAB11FIP3 RAI2 RARA RETREG1
RGL1 RGS4 RNF19B RNF24 RUNX1 SERPINI1 SIX3 SLC17A7 SLC30A1 SP100 SPATA1 SPTAN1 SREBF1 ST3GAL5 STARD5 STC1 SYT1 TJP3 TRAFD1 TRIM3 TUBB2B TUFT1 WHRN ZFP36 ZNF440

Decreased expression (100):
ZSCAN31, URGCP, GTF2I, LIF, CTPS1, KMT5B, PTK6, PLEKHO1, FST, SETD1B, TGFB1I1, TMEM268, RIN2, DNAJC17, FJX1, YAP1, STAG1, NME6, TSSC4, CLCF1, RCBTB2, PPP4R3B, PPAN, LPAR1, RBM22,
IRS1, PLEKHA2, P2RX5, NUPR1, LMNB1, GUCY1A1, ZNHIT2, NR2C2, KAT6B, NIP7, NFKB1, HIRIP3, TCEAL1, FOXA1, KIF15, ZNF668, ZNF692, UBXN8, ADNP, CASD1, NCS1, SIM2, METTL4, TUBGCP3, IL7R,
ARSJ, ZNF675, ZBTB1, BCAR3, CUL1, PLPP3, FOXC1, NOD1, TOE1, PPRC1, LUC7L2, ZC3H4, MMACHC, PPP1R9A, MEPCE, ZNF165, MSL1, MCMBP, TRIB3, VEGFC, CHM, MACROH2A2, HMGA2, COA7, GABPB1,
TRIM13, TMA16, SMPDL3A, ZCCHC8, INTS14, TMED1, SERPINB8, NMI, DSC2, PRMT2, HAS2, KEAP1, COIL, DEPDC1, UTP20, PALMD, TACO1, ATF1, SMAGP, ZBED1, CBR3, BANP, EOGT, GMEB1, MX1
